Compound: 5279552
Species: Homo sapiens
Database: DSigDB
Evidence: expression signature from Connectivity Map microarrays

Up in MCF7 cells (3):
- CYP1B1 (cytochrome P450 family 1 subfamily B member 1)
- CYP1A1 (cytochrome P450 family 1 subfamily A member 1)
- SLC7A11 (solute carrier family 7 member 11)
